Organism: Homo sapiens
Source: Enrichr library LINCS L1000 Chem Pert
Set type: genes differentially expressed after treatment with a drug or compound
Resource: https://clue.io/

Up-regulated or higher (171):
CYP4F11, ZXDB, PPARG, SPACA9, CACNG5, IQGAP1, GJB3, DCAF10, ERAL1, PRCP, EIF4EBP2, SMYD3, NOX4, AK2, APMAP, MVB12B, PKIG, DDX28, OGFRL1, PLCE1, SORBS3, DFFB, SOX11, TANK, ADAMTS7,
ABCA4, GRN, NPHP4, CDC14A, PPID, FDFT1, LOXL1, GYPA, TBC1D9, SKIC2, HEMK1, EPS8, MAP2K3, PTGDR, HOXB8, HLA-DRA, APPBP2, HIGD1B, RPL18, CHD4, HNRNPA3, HOMER2, ASMTL, JPT2, AVP,
ARL4D, APOE, AURKA, KCND3, ZWINT, CACNG4, HTR5A, ATP5F1D, ETAA1, ZWILCH, ABCA1, DCK, TBC1D1, CCDC92, KCNJ5, NR4A3, ABCA5, COPZ2, ANK1, SYK, NKAPD1, KDM4A, CILP, HDAC6, COL1A1,
AMDHD2, HNF4G, CYP2R1, TRIM13, CD93, ENPP1, ITPR1, CBLL1, COQ8A, NPHS1, TIMM50, AKR1C3, TCP11L1, C11orf71, JMJD7, ARHGAP35, HIGD2A, ESYT1, PAX4, PTN, BET1, ITCH, TMEM230, ADAMTS8, P2RY14,
GATM, AASS, KIR2DS5, C6orf15, TLCD3A, ADH5, FAIM, FBXL12, EPAS1, DPYSL4, JUN, EIF3K, MEST, B9D2, XBP1, HLF, CDC14B, MSX1, NOX5, WASHC3, RBM15B, EFCAB11, CLN5, ZXDC, CALU,
CFH, GADD45B, ASCL1, RBCK1, STX1A, ARHGEF3, NFKBIA, PLXDC1, TDRD3, EPOR, CEP72, CCDC59, MYO1F, SLC38A7, EDDM3B, DNAJC6, COCH, ARSD, GUF1, FBXO9, SLC2A6, ATP2C1, GABBR2, ABCD3, CUL9,
LOXL2, EIF1AX, CHRNA9, SPAG7, PKP3, FLJ42627, ZC3H7B, LHCGR, BTD, BTN3A2, WSB1, GPRASP3, GABRB3, IDH3A, CA4, CPD, DCAF11, GHR, PDGFRA, PPFIBP2, P2RY2

Down-regulated or lower (113):
DICER1 TAF1 CBS ANKRD36BP2 ELOVL1 ZSCAN12 PSMD2 ZPBP CAPZB STAT5B ZNF93 FERMT2 ASB1 TMEM242 MYBL2 ACSL5 TUBB6 WNT6 CLPTM1 APAF1 CD7 NFKB2 EGFR PHC1 DHRS2
LYRM1 HPN SMNDC1 PLXND1 CCNP POLR1HASP IHH ASGR1 GGA1 HMGCR C2CD2 ZMYM2 CASP3 UFM1 ZMIZ1 CHIC2 FPGT AKR1C1 SKP1 CD14 MYL9 GNA11 CABIN1 MRPL19 ITGB5
OXCT1 BAD VAT1 ACOT7 ZSCAN16 BPESC1 ZZEF1 B4GALT7 PAICS P4HA2 TLE1 HNRNPH2 ZP2 DCLK2 CBLB PCM1 RECK MTMR1 ESS2 ZNHIT1 ANXA2P3 CAPNS1 ZNF862 GFI1B ELMO1
HLA-DRA H2BC8 ZNF839 CD86 DAXX ODR4 MAPKAPK2 ARHGAP25 CALM3 ZNF84 LPGAT1 RBM6 JADE2 HDGFL3 DEPP1 CAPN2 ZYX BTC GPR25 DPP6 DDX3X CNIH1 DTNA ANKEF1 COPB2
LOC644450 NIBAN1 BRD3 BCL7A CADM3 BABAM2 DDX19A COBLL1 RIDA YJU2 TLR4 NUS1P3 FBN1

Set: CPC006 VCAP 24H-pac 1-10.0
